Organism: Homo sapiens
Source: Harmonizome dataset LINCS L1000 CMAP Signatures of Differentially Expressed Genes for Small Molecules
Set type: small molecule perturbation
Association: gene-small molecule associations by differential expression of gene following small molecule perturbation
Measurement: gene expression by L1000 assay

Increased expression (136):
- 1060P11.3
- ADM (adrenomedullin)
- AKAP13 (A-kinase anchoring protein 13)
- ANKRD10 (ankyrin repeat domain 10)
- ANKRD12 (ankyrin repeat domain 12)
- ARID4B (AT-rich interaction domain 4B)
- ARIH1 (ariadne RBR E3 ubiquitin protein ligase 1)
- ATF3 (activating transcription factor 3)
- AVPI1 (arginine vasopressin induced 1)
- BAG3 (BAG cochaperone 3)
- BAMBI (BMP and activin membrane bound inhibitor)
- BEX1 (brain expressed X-linked 1)
- BHLHE40 (basic helix-loop-helix family member e40)
- BTG1 (BTG anti-proliferation factor 1)
- CADM1 (cell adhesion molecule 1)
- CCN2 (cellular communication network factor 2)
- CD55 (CD55 molecule (Cromer blood group))
- CDKN1A (cyclin dependent kinase inhibitor 1A)
- CDKN1B (cyclin dependent kinase inhibitor 1B)
- CDKN2AIP (CDKN2A interacting protein)
- CEMIP (cell migration inducing hyaluronidase 1)
- CEMIP2 (cell migration inducing hyaluronidase 2)
- CHAC1 (ChaC glutathione specific gamma-glutamylcyclotransferase 1)
- CHD1 (chromodomain helicase DNA binding protein 1)
- CHORDC1 (cysteine and histidine rich domain containing 1)
- COL9A3 (collagen type IX alpha 3 chain)
- CTH (cystathionine gamma-lyase)
- DACH1 (dachshund family transcription factor 1)
- DDIT3 (DNA damage inducible transcript 3)
- DDIT4 (DNA damage inducible transcript 4)
- DENND1B (DENN domain containing 1B)
- DLC1 (DLC1 Rho GTPase activating protein)
- DLX2 (distal-less homeobox 2)
- DNAJB1 (DnaJ heat shock protein family (Hsp40) member B1)
- DNAJB4 (DnaJ heat shock protein family (Hsp40) member B4)
- DUSP1 (dual specificity phosphatase 1)
- DUSP4 (dual specificity phosphatase 4)
- DUSP5 (dual specificity phosphatase 5)
- ELL2 (elongation factor for RNA polymerase II 2)
- FHL2 (four and a half LIM domains 2)
- FOS (Fos proto-oncogene, AP-1 transcription factor subunit)
- FOSL1 (FOS like 1, AP-1 transcription factor subunit)
- FOSL2 (FOS like 2, AP-1 transcription factor subunit)
- FOXF2 (forkhead box F2)
- FRS2 (fibroblast growth factor receptor substrate 2)
- GADD45A (growth arrest and DNA damage inducible alpha)
- GADD45B (growth arrest and DNA damage inducible beta)
- GATA2 (GATA binding protein 2)
- GATA6 (GATA binding protein 6)
- GDF15 (growth differentiation factor 15)
- GEM (GTP binding protein overexpressed in skeletal muscle)
- GPRC5A (G protein-coupled receptor class C group 5 member A)
- GRB10 (growth factor receptor bound protein 10)
- H2BC8 (H2B clustered histone 8)
- H3-3B (H3.3 histone B)
- HES1 (hes family bHLH transcription factor 1)
- HMGB2 (high mobility group box 2)
- HMOX1 (heme oxygenase 1)
- HSPA1A (heat shock protein family A (Hsp70) member 1A)
- HSPA6 (heat shock protein family A (Hsp70) member 6)
- HSPD1 (heat shock protein family D (Hsp60) member 1)
- HSPH1 (heat shock protein family H (Hsp110) member 1)
- ID2 (inhibitor of DNA binding 2)
- ID3 (inhibitor of DNA binding 3)
- IER3 (immediate early response 3)
- IER5 (immediate early response 5)
- IFI27 (interferon alpha inducible protein 27)
- IFRD1 (interferon related developmental regulator 1)
- IL6 (interleukin 6)
- ING1 (inhibitor of growth family member 1)
- INPP4B (inositol polyphosphate-4-phosphatase type II B)
- JARID2 (jumonji and AT-rich interaction domain containing 2)
- JUNB (JunB proto-oncogene, AP-1 transcription factor subunit)
- KDM3A (lysine demethylase 3A)
- KLF10 (KLF transcription factor 10)
- KLF4 (KLF transcription factor 4)
- LBH (LBH regulator of Wnt signaling pathway)
- LEF1 (lymphoid enhancer binding factor 1)
- LIF (LIF interleukin 6 family cytokine)
- MAFF (MAF bZIP transcription factor F)
- MAP1LC3B (microtubule associated protein 1 light chain 3 beta)
- MEG3 (maternally expressed 3)
- MT1F (metallothionein 1F)
- MT1G (metallothionein 1G)
- MT1M (metallothionein 1M)
- MYC (MYC proto-oncogene, bHLH transcription factor)
- NAMPT (nicotinamide phosphoribosyltransferase)
- NET1 (neuroepithelial cell transforming 1)
- NFIL3 (nuclear factor, interleukin 3 regulated)
- NR4A1 (nuclear receptor subfamily 4 group A member 1)
- NR4A2 (nuclear receptor subfamily 4 group A member 2)
- NR4A3 (nuclear receptor subfamily 4 group A member 3)
- PELI1 (pellino E3 ubiquitin protein ligase 1)
- PHLDA1 (pleckstrin homology like domain family A member 1)
- PHLDA2 (pleckstrin homology like domain family A member 2)
- PLIN2 (perilipin 2)
- PMAIP1 (phorbol-12-myristate-13-acetate-induced protein 1)
- PMP22 (peripheral myelin protein 22)
- PPP1R15A (protein phosphatase 1 regulatory subunit 15A)
- PRAME (PRAME nuclear receptor transcriptional regulator)
- PTP4A1 (protein tyrosine phosphatase 4A1)
- PTPN12 (protein tyrosine phosphatase non-receptor type 12)
- PTPN2 (protein tyrosine phosphatase non-receptor type 2)
- RAB20 (RAB20, member RAS oncogene family)
- RGS2 (regulator of G protein signaling 2)
- RHOB (ras homolog family member B)
- RHOBTB3 (Rho related BTB domain containing 3)
- RND3 (Rho family GTPase 3)
- RNMT (RNA guanine-7 methyltransferase)
- RSRC2 (arginine and serine rich coiled-coil 2)
- RYBP (RING1 and YY1 binding protein)
- S100P (S100 calcium binding protein P)
- SEC24A (SEC24 homolog A, COPII component)
- SFN (stratifin)
- SIK1 (salt inducible kinase 1)
- SIRT1 (sirtuin 1)
- SLC26A2 (solute carrier family 26 member 2)
- SLC2A3 (solute carrier family 2 member 3)
- SLCO4A1 (solute carrier organic anion transporter family member 4A1)
- SMCHD1 (structural maintenance of chromosomes flexible hinge domain containing 1)
- SNAPC1 (small nuclear RNA activating complex polypeptide 1)
- STC2 (stanniocalcin 2)
- TBX3 (T-box transcription factor 3)
- TENT5A (terminal nucleotidyltransferase 5A)
- TGIF1 (TGFB induced factor homeobox 1)
- TIPARP (TCDD inducible poly(ADP-ribose) polymerase)
- TLE1 (TLE family member 1, transcriptional corepressor)
- TRIB1 (tribbles pseudokinase 1)
- TSC22D1 (TSC22 domain family member 1)
- TSPYL2 (TSPY like 2)
- TXNIP (thioredoxin interacting protein)
- UBE2B (ubiquitin conjugating enzyme E2 B)
- VEGFA (vascular endothelial growth factor A)
- XIST (X inactive specific transcript)
- ZFP36 (ZFP36 zinc finger CCCH-type)
- ZNF331 (zinc finger protein 331)

Decreased expression (77):
ABLIM1 ADO AKR1B10 ALCAM ANOS1 ARL6IP5 ATP6V1D B4GALT5 BHLHE41 C3 CA12 CD24 CD36 CD59 CHRDL1 CILP CLCA2 CLU CPE CX3CL1 CX3CR1 DBI DDX3Y DHCR24 DPYD
EFEMP1 EIF2S3 ERGIC2 FABP4 FASN FGFR3 IARS2 ICMT IFRD2 IGF1 ITPR1 KCTD12 KIAA0930 KRT13 KRT14 KRT15 KRT4 KRT6A KYNU LRIG1 MME MREG MRPS35 MSL1 MSMO1
PDLIM5 PDZK1IP1 PECAM1 PIP POU2AF1 PTGIS RDH11 RRM2 S100A7 S100A8 S100A9 SCGB2A2 SFRP4 SKAP2 SORL1 SPRR1B SRPX SRSF6 TFAP2B TMBIM6 TMT1A TNFSF10 TNS1 TRIM14 TRIM29
YWHAB ZMPSTE24

Set: BRD-A24396574_celastrol_SKBR3_24_h_3.33_um
